Gene list: CPC006 HA1E 6H-teniposide-1.25
Species: Homo sapiens
Database: Enrichr library LINCS L1000 Chem Pert
Set type: genes differentially expressed after treatment with a drug or compound
Resource: https://clue.io/

Up-regulated or higher (130):
DCAF11, FAM163A, HNRNPAB, BIRC5, KCND3, AZGP1P1, NOX4, AP2S1, ABLIM1, KIF18B, CAPZA2, STXBP1, XYLB, IL21R, HDC, DDB2, CCHCR1, NABP1, HEBP1, DLEC1, ATXN10, ENTPD4, ATP5F1D, CARMIL1, CAPG,
ZNF768, AKR1C3, NOP14-AS1, ARL8B, ANXA11, EED, ARG2, ATG9A, ARPC2, ASB1, CALCRL, DDX28, ARMC1, ESR1, NUP214, DHRS7, DGCR6L, CLEC4M, JPT2, CCDC106, AQP1, DCTD, GLP1R, FOXC2, SND1-IT1,
ALOX5AP, ITGB3BP, GTF2H2B, FOLH1, AGER, XPNPEP2, CAMK2G, ADGRE3, WASHC3, CDC40, HLF, DNAI2, TBC1D1, GNL3L, STAT3, ITGBL1, ATF1, DDIT4, CDK18, CASC3, TGFBR2, GDF10, NR1H2, HTR5A, UBQLN2,
XBP1, MAPRE3, HUS1, B4GALT4, ENC1, NR0B2, ATP2B3, ITCH, GYS1, NOSIP, REX1BD, P4HTM, CALU, ITM2B, POLR1C, ADAP2, DR1, AZIN1, ARID5B, LDAH, CEP83, GPR22, C6orf62, PCCB, APOE,
FOXL1, ARL4A, KIF5C, CERS4, AKR1B1, OAT, CCDC177, AKAP9, CNPPD1, CARD8, SYK, HNRNPH3, HLTF, IPO5, SH3BP5, ELAVL2, APOA1, CCR9, CHMP4A, ATP1A1, PUDP, NRL, CREB3L1, CLDN7, ADH5,
AGO2, KAZALD1, FAIM, ATP11A, UBE2C

Down-regulated or lower (138):
- ABHD6 (abhydrolase domain containing 6, acylglycerol lipase)
- ACOT13 (acyl-CoA thioesterase 13)
- ACTB (actin beta)
- AGRN (agrin)
- AJAP1 (adherens junctions associated protein 1)
- AKR1C1 (aldo-keto reductase family 1 member C1)
- ANKRD27 (ankyrin repeat domain 27)
- ANKRD36BP2 (ankyrin repeat domain 36B pseudogene 2)
- ANXA2P2 (annexin A2 pseudogene 2)
- APAF1 (apoptotic peptidase activating factor 1)
- API5 (apoptosis inhibitor 5)
- APPBP2 (amyloid beta precursor protein binding protein 2)
- ARHGAP33 (Rho GTPase activating protein 33)
- ARHGDIB (Rho GDP dissociation inhibitor beta)
- ARHGEF10 (Rho guanine nucleotide exchange factor 10)
- ARHGEF40 (Rho guanine nucleotide exchange factor 40)
- ARMC8 (armadillo repeat containing 8)
- ASB1 (ankyrin repeat and SOCS box containing 1)
- ATP2B1 (ATPase plasma membrane Ca2+ transporting 1)
- ATP5MJ (ATP synthase membrane subunit j)
- ATP5PD (ATP synthase peripheral stalk subunit d)
- ATP6V0C (ATPase H+ transporting V0 subunit c)
- ATP9A (ATPase phospholipid transporting 9A)
- BABAM2 (BRISC and BRCA1 A complex member 2)
- BAD (BCL2 associated agonist of cell death)
- BEND5 (BEN domain containing 5)
- BLOC1S1 (biogenesis of lysosomal organelles complex 1 subunit 1)
- BTF3 (basic transcription factor 3)
- BTN3A1 (butyrophilin subfamily 3 member A1)
- C2CD2 (C2 calcium dependent domain containing 2)
- CAMK2B (calcium/calmodulin dependent protein kinase II beta)
- CAPNS1 (calpain small subunit 1)
- CAPRIN1 (cell cycle associated protein 1)
- CASP10 (caspase 10)
- CD47 (CD47 molecule)
- CD84 (CD84 molecule)
- CD86 (CD86 molecule)
- CDC14B (cell division cycle 14B)
- CDH18 (cadherin 18)
- CDH4 (cadherin 4)
- CDKL5 (cyclin dependent kinase like 5)
- CEBPB (CCAAT enhancer binding protein beta)
- CENPE (centromere protein E)
- CHIC2 (cysteine rich hydrophobic domain 2)
- CHKA (choline kinase alpha)
- CHRNG (cholinergic receptor nicotinic gamma subunit)
- CIC (capicua transcriptional repressor)
- CLDN9 (claudin 9)
- CLEC7A (C-type lectin domain containing 7A)
- CLN3 (CLN3 lysosomal/endosomal transmembrane protein, battenin)
- CNIH1 (cornichon family member 1)
- CNTLN (centlein)
- COL4A6 (collagen type IV alpha 6 chain)
- COL5A1 (collagen type V alpha 1 chain)
- COMT (catechol-O-methyltransferase)
- COPE (coat protein complex I subunit epsilon)
- COX7B (cytochrome c oxidase subunit 7B)
- COX7C (cytochrome c oxidase subunit 7C)
- CRB1 (crumbs cell polarity complex component 1)
- CROCCP3 (CROCC pseudogene 3)
- CYP2A6 (cytochrome P450 family 2 subfamily A member 6)
- CYP2D6 (cytochrome P450 family 2 subfamily D member 6 (gene/pseudogene))
- CYP3A43 (cytochrome P450 family 3 subfamily A member 43)
- DAXX (death domain associated protein)
- DDR2 (discoidin domain receptor tyrosine kinase 2)
- DEGS1 (delta 4-desaturase, sphingolipid 1)
- DENR (density regulated re-initiation and release factor)
- DICER1 (dicer 1, ribonuclease III)
- DNAH3 (dynein axonemal heavy chain 3)
- EGFR (epidermal growth factor receptor)
- EID1 (EP300 interacting inhibitor of differentiation 1)
- EIF4G1 (eukaryotic translation initiation factor 4 gamma 1)
- EIF5A (eukaryotic translation initiation factor 5A)
- ELMO1 (engulfment and cell motility 1)
- ENOPH1 (enolase-phosphatase 1)
- ESRRA (estrogen related receptor alpha)
- FAM50A (family with sequence similarity 50 member A)
- FASTKD5 (FASTK mitochondrial RNA regulator 5)
- FERMT2 (FERM domain containing kindlin 2)
- FGF18 (fibroblast growth factor 18)
- FOXG1 (forkhead box G1)
- FRAT2 (FRAT regulator of Wnt signaling pathway 2)
- FUBP1 (far upstream element binding protein 1)
- GAR1 (GAR1 ribonucleoprotein)
- GFI1B (growth factor independent 1B transcriptional repressor)
- GK (glycerol kinase)
- GNG5 (G protein subunit gamma 5)
- GPATCH3 (G-patch domain containing 3)
- GPLD1 (glycosylphosphatidylinositol specific phospholipase D1)
- GPR25 (G protein-coupled receptor 25)
- GRK3 (G protein-coupled receptor kinase 3)
- GSTA1 (glutathione S-transferase alpha 1)
- GTF2A1 (general transcription factor IIA subunit 1)
- GTPBP4 (GTP binding protein 4)
- GUCA2B (guanylate cyclase activator 2B)
- H2AC8 (H2A clustered histone 8)
- H2AZ2 (H2A.Z variant histone 2)
- H2BC5 (H2B clustered histone 5)
- HBB (hemoglobin subunit beta)
- HESX1 (HESX homeobox 1)
- HGF (hepatocyte growth factor)
- HROB (homologous recombination factor with OB-fold)
- ITGB5 (integrin subunit beta 5)
- KDSR (3-ketodihydrosphingosine reductase)
- KIF15 (kinesin family member 15)
- LSR (lipolysis stimulated lipoprotein receptor)
- MAPKAPK2 (MAPK activated protein kinase 2)
- MFNG (MFNG O-fucosylpeptide 3-beta-N-acetylglucosaminyltransferase)
- MUC1 (mucin 1, cell surface associated)
- MYL9 (myosin light chain 9)
- MYO10 (myosin X)
- NENF (neudesin neurotrophic factor)
- NUP62 (nucleoporin 62)
- NUS1P3 (NUS1 pseudogene 3)
- OXCT1 (3-oxoacid CoA-transferase 1)
- PLK1 (polo like kinase 1)
- PPARG (peroxisome proliferator activated receptor gamma)
- PPIG (peptidylprolyl isomerase G)
- PPP1R14B (protein phosphatase 1 regulatory inhibitor subunit 14B)
- PRUNE1 (prune exopolyphosphatase 1)
- PSME2 (proteasome activator subunit 2)
- RECK (reversion inducing cysteine rich protein with kazal motifs)
- RPN1 (ribophorin I)
- SPDL1 (spindle apparatus coiled-coil protein 1)
- STAT5B (signal transducer and activator of transcription 5B)
- TFDP1 (transcription factor Dp-1)
- TIMM17B (translocase of inner mitochondrial membrane 17B)
- TP53BP1 (tumor protein p53 binding protein 1)
- ULK2 (unc-51 like autophagy activating kinase 2)
- ZC2HC1C (zinc finger C2HC-type containing 1C)
- ZNF787 (zinc finger protein 787)
- ZNF79 (zinc finger protein 79)
- ZNF862 (zinc finger protein 862)
- ZNHIT3 (zinc finger HIT-type containing 3)
- ZNHIT6 (zinc finger HIT-type containing 6)
- ZSCAN12 (zinc finger and SCAN domain containing 12)
- ZSCAN16 (zinc finger and SCAN domain containing 16)
- ZYX (zyxin)
